# CRCGN010_HEPG2_24H:L10

Organism: Homo sapiens
Source: Harmonizome dataset Carcinogenome Chemical Perturbation Carcinogenicity Signatures
Set type: small molecule perturbation
Association: gene-small molecule perturbation associations by differential expression of gene following small molecule perturbation
Measurement: gene expression by L1000 assay

phthalamide 5.02 um perturbation at 24 h in HEPG2 (Carcinogenome)

Increased expression (19):
- MAP7 (microtubule associated protein 7)
- CSK (C-terminal Src kinase)
- CIAO3 (cytosolic iron-sulfur assembly component 3)
- CXCL2 (C-X-C motif chemokine ligand 2)
- ABCC5 (ATP binding cassette subfamily C member 5)
- ADGRE5 (adhesion G protein-coupled receptor E5)
- MYLK (myosin light chain kinase)
- SUV39H1 (SUV39H1 histone lysine methyltransferase)
- XPNPEP1 (X-prolyl aminopeptidase 1)
- NOTCH1 (notch receptor 1)
- NOSIP (nitric oxide synthase interacting protein)
- HLA-DMA (major histocompatibility complex, class II, DM alpha)
- NMU (neuromedin U)
- DDX10 (DEAD-box helicase 10)
- IDE (insulin degrading enzyme)
- RRS1 (regulator of ribosome synthesis 1)
- PRR15L (proline rich 15 like)
- TNKS2 (tankyrase 2)
- PLSCR3 (phospholipid scramblase 3)

Decreased expression (38):
- IARS2 (isoleucyl-tRNA synthetase 2, mitochondrial)
- ZNF586 (zinc finger protein 586)
- TLR4 (toll like receptor 4)
- GNAS (GNAS complex locus)
- HMGCS1 (3-hydroxy-3-methylglutaryl-CoA synthase 1)
- SLC7A5 (solute carrier family 7 member 5)
- MRPS2 (mitochondrial ribosomal protein S2)
- RPN1 (ribophorin I)
- FASTKD5 (FASTK mitochondrial RNA regulator 5)
- RPS4Y1 (ribosomal protein S4 Y-linked 1)
- ADI1 (acireductone dioxygenase 1)
- HSD17B11 (hydroxysteroid 17-beta dehydrogenase 11)
- VAT1 (vesicle amine transport 1)
- TLCD3A (TLC domain containing 3A)
- MAP4K4 (mitogen-activated protein kinase kinase kinase kinase 4)
- DDX3Y (DEAD-box helicase 3 Y-linked)
- CCNB2 (cyclin B2)
- TARBP1 (tRNA guanosine 2 -O-methyltransferase TARBP1)
- HTATSF1 (HIV-1 Tat specific factor 1)
- CHMP4B (charged multivesicular body protein 4B)
- PPOX (protoporphyrinogen oxidase)
- FGFR4 (fibroblast growth factor receptor 4)
- IDH1 (isocitrate dehydrogenase (NADP(+)) 1)
- ASAP1 (ArfGAP with SH3 domain, ankyrin repeat and PH domain 1)
- FKRP (fukutin related protein)
- PLA2G15 (phospholipase A2 group XV)
- ST8SIA1 (ST8 alpha-N-acetyl-neuraminide alpha-2,8-sialyltransferase 1)
- TBX4 (T-box transcription factor 4)
- IL23A (interleukin 23 subunit alpha)
- SQLE (squalene epoxidase)
- MSMO1 (methylsterol monooxygenase 1)
- BEAN1 (brain expressed associated with NEDD4 1)
- ANKRD44 (ankyrin repeat domain 44)
- CNTN6 (contactin 6)
- CCDC102B (coiled-coil domain containing 102B)
- EXO5 (exonuclease 5)
- SLC61A1 (solute carrier family 61 member 1)
- ZFP69B (ZFP69 zinc finger protein B)
